Organism: Homo sapiens
Source: CM4AI KOLF21J CRISPRi Gene Perturbation Atlas, Harmonizome

Up-regulated genes (304):
LRRC71, LY96, TBX3, ARHGAP15, LIN54, HJV, DACT3, MYH13, MLIP, PDE6C, WDR64, AQP4, SLC52A1, KCNJ9, CEP70, OAS3, HHEX, KDM5A, TMEM213, GCSAM, KNTC1, ATP2B3, KRIT1, RASGRF1, CD160,
SLC12A3, TP53INP2, SPACDR, LRRC25, P2RY8, RAPSN, NUDT18, PLPBP, ST6GALNAC2, BTNL9, STARD5, LGALS4, MSC, OR51M1, KRT79, CD80, SPINT3, FKBP4, ZNF556, PPP4R3C, SMCO2, RASA4, OVCH2, POM121, DUSP6,
LMNB2, CABIN1, THYN1, H2BW1, OR52N2, ERICH3, AKR1C2, PXT1, MILR1, PRAM1, SPI1, TFCP2L1, PCDHB7, TMEM82, PVR, FSHR, SOD3, CMPK2, NPHS2, COPS4, SCRT1, ATAD3C, IZUMO1, LIMS4, TRPM5,
MYOZ2, L3MBTL1, CA9, ADRB3, ZNF98, MEPE, TTLL8, FNDC11, AMPD1, XCR1, ALX3, IRGM, PIH1D2, PITX2, F11, TRAF6, ANKRD53, EIF4E1B, BNC1, SYTL4, GATA4, TAS2R3, ASB5, CTSW, ALG10B,
ARRDC2, UBOX5, ETV5, GRIN1, DRP2, LCN15, TNFRSF18, ZNF648, ZNF396, ATMIN, OR52H1, INKA1, MYH9, NME8, C11orf16, FAM180B, FIMP1, CEP78, ALX1, ACTR3B, ADRA2C, RAG2, IP6K3, MTTP, ROBO2,
LOC728743, CFAP53, PXYLP1, FGF23, ZNF48, PCSK1, GJB1, VN1R2, VWA7, LXN, NALF1, SMIM43, GLIPR2, PNLDC1, OVOL3, ZFYVE28, EFCAB12, AMOTL1, SLC26A7, ANKRD24, MYADML2, APOH, HTD2, SLC6A18, TAS2R50,
PDCD1LG2, RNF24, GBP4, ASB9, TGM6, DVL3, CHRDL2, AUH, SPINT4, KIF21B, C17orf113, RRAGB, ZAR1L, MARCHF10, DHRS4L2, KCNA7, GFRA1, GLIPR1L2, ATP1A4, DEFB109B, LRRIQ3, TAB2, NPIPB2, DAND5, HSPB9,
PANX2, PGA5, PKD2L1, ROBO4, RHOJ, CA6, RBP4, PLA2G4D, C1orf105, SLC28A3, FBXL19, OR5H2, ATXN7, PTCD2, AVPI1, PLSCR3, CTXN2, ZMYND15, LGALS9, FGF21, ISL1, ODAPH, FBXO47, YY2, ERBB4,
OCM, GOLGB1, FOXD1, PDYN, IL11, MKI67, GFI1B, PCGF2, EBI3, FAM3B, PNOC, SLC6A20, PDIA2, SPOCK1, IRX1, TGM4, RAMP1, CNGB1, SEMA3G, PDE6D, CASS4, S100A1, DBH, RPSA2, DGCR6,
SAPCD1, TXLNB, HADHA, BMP2, OR2H2, RASD2, STRADA, PTPRM, DND1, SLC5A7, TRPC4AP, SRL, ACP7, EFCAB8, CYP4A22, CLRN1, AMIGO1, PNRC1, CREB3L3, SERPINE1, SIX3, GPRC6A, NXF2B, SAXO5, FGD2,
PIK3CA, GCKR, CEACAM8, CFAP161, PLAAT2, CNDP1, MYH15, ADAM22, RHOXF2, GH1, SPNS2, EOMES, CLEC1A, NIPBL, PTPRN, CGN, NFYA, CYP26B1, H1-5, TMEM63C, DIRAS2, ABCC11, CHRNG, MIP, RAB6D,
GPBAR1, HYCC1, MCM10, SHROOM2, KISS1R, CORO1C, PHOSPHO2-KLHL23, SLX1A, ADAMTS18, PATE4, SPMAP2L, CENPF, AKR7L, FAM228A, PTPRC, ITGBL1, ADA2, JAM3, GJB3, CCDC87, TRIB2, GDF9, TPSB2, FPR1, CD8A,
TRPV5, H2BW2, RCL1, ACSBG2

Silenced gene: SRR
